GSE135030 3 V 4 FLUDARABINE HUMAN
Homo sapiens, Enrichr library RummaGEO DrugPerturbations 2025

Study: GSE135030
Set type: genes differentially expressed after treatment with a drug or compound
Resource: https://rummageo.com/

Up-regulated or higher (1481):
AASDHPPT, AASS, ABCA12, ABCA6, ABCA7, ABCC10, ABCC9, ABCF2, ABHD3, ABLIM1, ABR, ACADVL, ACD, ACER2, ACHE, ACKR1, ACOD1, ACOXL, ACSL5, ACTN1, ACTN4, ACVR1, ACVR1B, ACY3, ADA,
ADAR, ADGRD1, ADGRE5, ADGRG5, ADGRG6, ADGRL2, ADO, ADRM1, ADSL, ADSS1, AEN, AFAP1L2, AFDN, AGK, AGPAT4, AHNAK2, AHSA1, AIM2, AIMP2, AKIRIN1, AKT3, ALG11, ALOX5, ALPG, ALPK2,
AMOTL2, ANAPC7, ANK1, ANK3, ANKFY1, ANKLE2, ANKRD26, ANKRD33B, ANKRD52, ANKRD65, ANO9, ANOS1, ANXA1, ANXA4, AP1B1, AP1G1, AP1G2, AP1S3, AP5M1, AP5Z1, APAF1, APBA3, APBB2, APLF, APOBEC3C,
APOL2, APOL6, ARAP1, ARAP2, AREG, ARFGEF2, ARHGAP20, ARHGAP23, ARHGAP26, ARHGAP27, ARHGAP32, ARHGDIB, ARL17B, ARL4C, ARL6IP5, ARPC2, ARPC4-TTLL3, ARSA, ARV1, ARVCF, ASAH2B, ASCC3, ASPA, ATF3, ATG16L1,
ATG16L2, ATG2B, ATL1, ATOX1, ATP10D, ATP13A1, ATP5MC1, ATP6V0D1, ATP6V1B2, ATP7A, ATP9A, ATPSCKMT, ATXN7L1, AXL, B3GNT5, BACE2, BASP1, BAX, BAZ1A, BCAP31, BCL11B, BCL2L1, BCL2L11, BCLAF1, BEND5,
BICDL1, BIN3, BLCAP, BLOC1S2, BLTP2, BMP2, BMP2K, BMP5, BMS1, BNIP5, BOP1, BRMS1L, BTBD10, BTG2, BTN2A2, BZW1, C11orf24, C14orf132, C1QTNF1, C2CD3, C3orf62, C5AR1, CABYR, CACNA1E, CACNB2,
CALM1, CALML5, CALR, CAP1, CAPN2, CAPZA1, CARD6, CARNMT1, CASP1, CASP7, CASZ1, CAVIN2, CCAR2, CCDC47, CCDC6, CCDC88B, CCL1, CCL2, CCL20, CCL4, CCND3, CCNL2, CCP110, CCR6, CCR7,
CCR8, CCSAP, CCSER1, CCT5, CCZ1B, CD109, CD28, CD44, CD59, CD6, CD68, CD84, CD9, CD93, CDC123, CDC16, CDC42BPA, CDC42BPB, CDH11, CDH18, CDK11A, CDK18, CDK5R1, CDK6, CDKN2B,
CDO1, CDPF1, CEL, CEMIP2, CEP164, CEP290, CEP85L, CEPT1, CERS6, CES2, CFAP20DC, CFLAR, CHEK2, CHORDC1, CHST15, CHUK, CIC, CLCN4, CLDN1, CLDN14, CLEC17A, CLIC6, CLNK, CLPB, CLPTM1,
CLPTM1L, CLRN3, CLSPN, CMBL, CMPK2, CMTM6, CNNM1, CNOT11, CNTLN, CNTNAP1, COL27A1, COL5A3, COL8A1, COLEC12, COX20, COX7B, CPA4, CPE, CPM, CPNE5, CPT1A, CREB3L1, CRIP2, CRISP3, CRMP1,
CROT, CSF1, CSMD1, CSNK1G1, CSPG4, CSRP1, CST4, CT45A10, CTNND2, CTNS, CTPS1, CTR9, CTSA, CTSH, CTSZ, CUL9, CX3CL1, CXCL10, CXCL13, CXCL8, CXCL9, CXCR3, CXCR4, CYB561A3, CYCS,
CYFIP2, CYLD, CYP1B1, CYP27A1, CYP2B6, CYP2J2, CYP2S1, CYP4F3, CYRIB, CYSRT1, CYTH4, DARS2, DBNL, DCAF13, DCAF4L2, DCDC2, DCP1B, DCSTAMP, DCTN1, DCTN5, DDB1, DDI2, DDX1, DDX20, DDX39A,
DDX46, DDX49, DDX5, DDX52, DDX56, DDX60, DDX60L, DENND5A, DEPDC5, DEPP1, DESI2, DGCR6L, DGKA, DGKB, DGKD, DGKQ, DHCR24, DHDDS, DHFR, DHRS3, DHX37, DHX9, DIAPH1, DIDO1, DKK3,
DLAT, DLC1, DMD, DMRTA1, DNAH17, DNAH6, DNAH9, DNAI3, DNAJA1, DNAJA4, DNAJB6, DNAJC10, DNAJC11, DNAJC8, DOCK10, DOCK4, DOCK5, DOCK8, DOCK9, DPAGT1, DPH3, DPP3, DPY19L1, DSC3, DSE,
DSG2, DSG3, DSG4, DTX1, DTX2, DTX3L, DUSP14, DUSP4, DUSP6, DYNC1H1, DYNLL1, DZIP1, E2F7, EFNA5, EFNB1, EFNB2, EGLN3, EGR2, EGR3, EHBP1L1, EHF, EHHADH, EI24, EIF2AK2, EIF2B1,
EIF4G2, EIF4G3, EIF5B, ELAVL4, ELF3, ELL2, EMC1, EMC10, EME2, EML1, EML3, EMX1, ENC1, ENKUR, ENOSF1, ENPEP, ENTPD2, ENTPD4, EOGT, EPB41L3, EPG5, EPHA2, EPHX2, EPM2AIP1, ERAP1,
ERCC4, ERICH5, ERVK3-1, ESAM, ESPN, ESRRA, ETFDH, ETNK1, EVC, EVI2A, EXOC2, EXOC3, EXOC7, EXOG, EXOSC10, EYA4, F2R, F2RL1, F5, F8A2, F8A3, FABP5, FAM135B, FAM13B, FAM174B,
FAM241A, FAM43A, FAM50A, FARP1, FARP2, FARSB, FASN, FAT1, FAT2, FAT3, FAT4, FAXDC2, FBXL18, FBXO22, FCER1A, FCGBP, FDFT1, FDXR, FEN1, FERMT1, FERMT3, FERRY3, FGD2, FGD6, FGF13,
FHIP1A, FHL2, FIBP, FKBP1A, FKRP, FLAD1, FLCN, FLNA, FMNL3, FOSL1, FOXE1, FOXF1, FOXO1, FOXP1, FOXRED1, FREM1, FREM2, FRMD8, FSTL3, FTSJ3, FUS, FUT8, FXYD2, GABBR2, GABRA5,
GABRQ, GADD45A, GAGE12J, GAK, GAL3ST4, GALNT1, GALNT14, GART, GAS7, GASK1A, GBA3, GBP1, GCH1, GCNT1, GDF15, GIMAP4, GIMAP6, GIMAP8, GIT2, GLIPR1, GLS2, GLYR1, GNAQ, GNG11, GNL3L,
GNPDA1, GNS, GOLM1, GOLT1A, GOT2, GPAT2, GPAT3, GPC1, GPC4, GPNMB, GPR132, GPR137B, GPR15, GPR55, GPR87, GPRC5B, GPS2, GPX1, GPX3, GRAMD2B, GRHL3, GRIK4, GRIN2A, GRM1, GRN,
GSDME, GTF2H1, GTF2H2C, GTF3C6, GUCY1A1, GUCY1B1, GXYLT1, H1-0, H3Y1, HARS1, HAT1, HBEGF, HCAR2, HCAR3, HCK, HDAC1, HDAC9, HELZ2, HENMT1, HES2, HIF1AN, HIGD1A, HIVEP3, HLA-DMA, HLA-DMB,
HLA-DRB5, HMGCS1, HMGN3, HNRNPM, HPGD, HPSE, HRAS, HRNR, HS3ST1, HS3ST3B1, HSD17B10, HSD17B7, HSP90AA1, HSPA12A, HSPA2, HSPA4L, HSPA8, HSPA9, HSPG2, HSPH1, HYAL3, HYOU1, IARS1, ICA1, ICMT,
ICOS, IER3, IFI27, IFI30, IFI35, IFI6, IFIH1, IFIT1, IFIT2, IFIT3, IFNAR1, IFNG, IGF1, IGF2BP3, IGFBP3, IGFL2, IKBKB, IKBKE, IKZF1, IL10RA, IL12RB1, IL12RB2, IL13RA1, IL18, IL18BP,
IL18R1, IL1B, IL21R, IL2RA, IL2RG, IL32, IL9R, ILDR2, INIP, INKA2, INO80C, INPP1, INPP5D, INTS3, INTS9, IPCEF1, IPO13, IPO7, IQCJ-SCHIP1, IQGAP1, IRF1, IRF6, IRF9, IRGQ, ISCU,
ISG15, ISG20L2, ISX, ITGA3, ITGA5, ITGAM, ITGB3, ITGB7, ITK, ITM2B, ITPA, IVL, JADE2, JAG1, JCAD, KAT2A, KAZN, KBTBD8, KCNJ12, KCNJ2, KCNN3, KCNV1, KCP, KCTD11, KCTD12,
KDELR2, KDM1B, KEL, KHDC1L, KIAA0513, KIAA1217, KIAA1549L, KIAA1671, KIF26B, KIF3B, KIF5C, KIFBP, KITLG, KLHL12, KPLCE, KPNA6, KRT17, KRT3, KRT5, KRT78, KRT79, KSR1, KYNU, L1TD1, L3MBTL2,
LACC1, LAD1, LAMA1, LAMA4, LAMC2, LAMP1, LAMP3, LANCL3, LAP3, LARS2, LCE1B, LCE1C, LCE1E, LCE1F, LCT, LDB2, LDHD, LEF1, LEPROTL1, LETM1, LHFPL6, LHX2, LIF, LIG4, LIMA1,
LIN9, LINGO2, LIPG, LIPH, LMNA, LOC102724023, LPCAT1, LPCAT3, LPXN, LRATD1, LRIG3, LRP12, LSP1, LTA, LY6D, LYPLA2, LYRM2, LYRM7, LYST, LZTS1, MACROH2A1, MAD1L1, MAGEA1, MAGEC1, MALT1,
MAN2B1, MAN2B2, MAP2K3, MAP3K20, MAP3K21, MAP3K9, MAP7D2, MAPK10, MARCKSL1, MARCO, MARK1, MAST4, MAT2A, MAX, MBTPS1, MCAM, MCC, MCHR1, MCM4, MCOLN2, MCPH1, MDFI, MDM2, MDN1, MED13L,
MED17, MFAP3L, MGST1, MICAL1, MICAL2, MICALL1, MICU2, MITD1, MLC1, MLF2, MLKL, MNDA, MNX1, MOV10, MOXD1, MPC1, MPEG1, MPHOSPH8, MREG, MRI1, MRM2, MRPL41, MRPL52, MRTO4, MS4A1,
MS4A4A, MS4A6E, MSL3B, MSTO1, MTA2, MTARC2, MTCH2, MTHFR, MTMR9, MTOR, MTRF1L, MTRR, MTUS1, MUC16, MUC2, MYBBP1A, MYCT1, MYD88, MYEOV, MYO10, MYO16, MYO18B, MYO1A, MYO1D, MYOCD,
MYOF, MYRIP, MYT1, NAA11, NAA40, NABP1, NADSYN1, NANOS1, NAP1L3, NAPEPLD, NAPSA, NBEAL2, NBPF19, NCBP1, NCCRP1, NCOA4, NCOA7, NDFIP1, NDRG1, NDUFA12, NDUFAF4, NDUFB2, NECTIN4, NEDD1, NEDD4L,
NEFH, NELFCD, NEO1, NETO2, NEU3, NEURL1B, NEURL4, NFATC2, NFIB, NFKB2, NID1, NIM1K, NIN, NIPAL4, NISCH, NKAIN1, NKTR, NLGN4X, NLRP2, NME1, NMI, NMNAT1, NOL6, NOL9, NOM1,
NOMO1, NOP14, NOPCHAP1, NOTCH1, NPDC1, NPNT, NPR1, NPTN, NQO1, NR2F2, NR5A1, NRP1, NRXN3, NSF, NSUN2, NTRK2, NUB1, NUDT5, NUP188, NUP93, NUTF2, NXN, OAS2, OAS3, OCA2,
OFD1, OGDH, OGFOD1, OR2I1, OR2T2, ORMDL2, OSGEP, OSTM1, OTUD6B, P2RY1, P3H2, PABPC4L, PAG1, PANK1, PANK3, PANX1, PAPOLA, PARD6G, PARM1, PARN, PARP10, PARP12, PARP4, PARP9, PBRM1,
PCBP3, PCDHA6, PCDHB11, PCDHGA10, PCDHGB6, PCDHGC3, PCF11, PCLO, PCNA, PCNT, PCNX2, PCSK7, PDCD11, PDE10A, PDE1C, PDE4B, PDE4C, PDE4DIP, PDGFC, PDLIM5, PDPK1, PDYN, PDZD11, PEA15, PEG10,
PER3, PERP, PGA5, PGM2, PHACTR2, PHB1, PHF6, PHLDA1, PHLDA3, PHPT1, PHYHIP, PIDD1, PIK3R1, PIK3R3, PIP4K2C, PIP5K1B, PIP5K1C, PITPNA, PITX2, PKM, PKN1, PKP1, PLAGL2, PLAU, PLCG2,
PLEC, PLEK, PLEKHA5, PLEKHA6, PLEKHF1, PLEKHG1, PLEKHG2, PLEKHO2, PLIN2, PLIN4, PLK2, PLK3, PLRG1, PLTP, PLXNA3, PLXNA4, PLXNB2, PNKD, PNPO, PODXL, POGLUT1, POLH, POLR1A, POLR3B, POLR3G,
POLR3H, POM121C, PON3, POP5, POTEF, POU3F1, POU4F1, PPAN-P2RY11, PPARGC1A, PPFIBP1, PPM1D, PPP1R12C, PPP2R2C, PPP6R1, PPP6R2, PPY, PRAG1, PRAMEF7, PRDM1, PRDM8, PRDX1, PREPL, PRICKLE2, PRKAB1, PRKCD,
PRKD3, PRNP, PRODH, PRPF40B, PRR14L, PRXL2C, PSAT1, PSD3, PSD4, PSMA3, PSMA4, PSMA5, PSMB2, PSMB9, PSMC2, PSMC3, PSMC4, PSMC5, PSMD1, PSMD14, PSMD5, PSME2, PSME3, PSME4, PTCH1,
PTCHD4, PTGER4, PTGS2, PTHLH, PTPN13, PTPN22, PTPN6, PTPRD, PTPRE, PTPRK, PTPRM, PXT1, PYGB, PYHIN1, RAB39A, RAB4A, RABGGTA, RABIF, RAD51C, RADX, RALGAPA2, RALGAPB, RAPGEF1, RARS1, RASAL2,
RB1, RBBP9, RBM19, RBM28, RBM4B, RBP1, RBPMS2, RCAN1, RCBTB2, RCC2, RELL1, RETSAT, REXO2, RFK, RFLNB, RGPD6, RGS12, RGS16, RGS2, RGS20, RIC3, RIGI, RIMS2, RINL, RIOX1,
RIPK1, RIPK3, RIPK4, RND3, RNF121, RNF152, RNF19B, RNF213, ROBO1, RORA, RORB, RPAP2, RPL17-C18orf32, RPL7L1, RPS6KA1, RPS6KA4, RPSA2, RRAD, RRAGC, RRM2B, RRP12, RRP36, RSRP1, RSU1, RTL5,
RTL9, RUNX1, S100A11, SACS, SAFB2, SAMD4A, SAMD5, SAMD9, SAMD9L, SAMHD1, SCAF1, SCAMP3, SCHIP1, SCIN, SCLY, SCN2A, SCRIB, SDC4, SDR42E1, SEC14L2, SEC14L3, SEH1L, SELENOI, SELENOP, SEMA3A,
SEMA3D, SEMA3E, SEMA3G, SEMA5A, SEMA6A, SEPTIN11, SERPINA1, SERPINA6, SERPINA9, SERPINB1, SERPINB2, SERPINB8, SERPINB9, SERPINE1, SERTAD1, SESN1, SESN2, SESN3, SETX, SFPQ, SFRP2, SGMS2, SGPP2, SH2B3, SH3BGRL3,
SH3PXD2B, SHANK2, SHC3, SHTN1, SIGLEC14, SIRAL1, SIX3, SKIC2, SLAMF8, SLC12A4, SLC12A6, SLC12A7, SLC16A7, SLC1A4, SLC1A5, SLC20A1, SLC25A13, SLC25A15, SLC25A17, SLC25A19, SLC25A44, SLC27A4, SLC2A9, SLC30A1, SLC35A4,
SLC36A1, SLC37A2, SLC38A3, SLC38A7, SLC39A11, SLC39A6, SLC40A1, SLC43A2, SLC46A3, SLC4A2, SLC4A3, SLC52A1, SLC5A5, SLC5A6, SLC6A4, SLC71A2, SLC7A2, SLC9A1, SLF2, SLFN12, SLFN5, SLIT3, SLITRK1, SLTM, SMAD1,
SMC6, SMIM38, SMOC2, SMTN, SNX1, SNX19, SNX7, SNX8, SNX9, SOAT1, SOAT2, SOCS2, SOFU1, SORCS2, SOX13, SOX5, SOX9, SP140L, SPARC, SPART, SPATA18, SPECC1, SPOCK1, SPRING1, SPRYD4,
SRC, SRGAP2, SRRD, SRRT, SRSF1, SRSF2, SRSF6, SRSF8, SSH1, SSTR2, SSX1, ST6GALNAC2, STAP2, STAT1, STC2, STIP1, STK10, STK11IP, STK17A, STK38, STK39, STK40, STOX2, STRA6, STRADA,
STXBP1, SULF2, SUSD6, SVIL, SWAP70, SYTL2, TAC3, TACC1, TACR1, TAF13, TAF9, TANC1, TANC2, TANK, TAOK2, TAPBPL, TBC1D8, TBC1D8B, TBC1D9, TCEAL7, TCF7, TCIRG1, TCTA, TDG, TDP2,
TEAD1, TECPR2, TENM2, TENT5A, TEP1, TEX261, TEX9, TFDP1, TFIP11, TFPI2, TGFBI, TGFBRAP1, TGM4, THEMIS2, THSD7B, TIAM1, TIFAB, TIGAR, TIMM17A, TLCD1, TLL2, TM7SF2, TM7SF3, TMC8, TMEM100,
TMEM109, TMEM127, TMEM138, TMEM154, TMEM165, TMEM168, TMEM175, TMEM179B, TMEM185B, TMEM229B, TMEM273, TMEM40, TMEM50A, TMEM64, TMEM9B, TMOD2, TMPPE, TNF, TNFAIP3, TNFAIP6, TNFRSF10B, TNFRSF10D, TNFRSF11A, TNFRSF11B, TNFRSF14,
TNFRSF1B, TNFRSF21, TNFRSF9, TNFSF10, TNFSF13B, TNFSF14, TNFSF4, TNNC1, TOP3A, TOR1A, TOX4, TP53BP1, TP53BP2, TP53I3, TPBG, TPGS2, TPMT, TPO, TPP2, TPRG1, TRA2A, TRAF1, TRAF3IP3, TRAF4, TRAK2,
TRAM2, TRANK1, TRDMT1, TREM1, TREML1, TRERF1, TRIB2, TRIM2, TRIM21, TRIM22, TRIM25, TRIM26, TRIM29, TRIM35, TRIM38, TRIM49, TRIM55, TRPV6, TSC2, TSC22D1, TSLIG3A, TSPAN9, TSPYL4, TSPYL5, TSTD2,
TTF2, TTPAL, TTR, TTYH3, TUBB2A, TUBB6, TUBG1, TUSC2, TXLNA, TXNDC9, TYK2, TYMS, U2AF2, UBASH3B, UBD, UBE2G2, UBE2QL1, UBE4A, UBLCP1, UBR1, UBTF, UFD1, UGGT1, UGGT2, UGT2B17,
UGT2B7, UHMK1, UNC13A, UNC13B, URB1, USP15, USP40, UTP11, UTP20, UTP4, VCAM1, VCAN, VCL, VHL, VPS16, VPS18, VPS37A, VPS39, VPS45, VPS4B, VWA2, VWCE, WARS1, WASHC5, WDFY3,
WDFY4, WDR1, WDR12, WDR43, WDR75, WDR77, WFDC2, WRAP73, WRNIP1, WWC3, XAF1, XIRP1, XK, XKR6, XPC, XRRA1, YAP1, YKT6, YTHDC2, YWHAB, ZBED2, ZBTB10, ZBTB46, ZC3H12C, ZC3H14,
ZC3HAV1, ZDHHC21, ZDHHC5, ZFHX2, ZFHX4, ZFYVE26, ZMIZ2, ZMPSTE24, ZNF10, ZNF195, ZNF37A, ZNF395, ZNF462, ZNF544, ZNF549, ZNF561, ZNF600, ZNF611, ZNF641, ZNF658, ZNF75A, ZNF786, ZNF79, ZNF804A, ZNF81,
ZNF814, ZNFX1, ZP4, ZSCAN23, ZSWIM6, ZZEF1

Down-regulated or lower (884):
A1BG, ABHD2, ABHD8, ABTB1, ABTB2, ACAD11, ACADS, ACOT2, ACSL4, ACVR2B, ADAM23, ADCY6, ADD3, ADGRL1, ADNP, ADPRH, AFF1, AGO2, AHR, AICDA, AJUBA, AK3, AK4, ALDH6A1, ANGPTL6,
ANKRD37, ANKRD50, ANO10, ANO3, ANO6, ANP32E, APH1B, APPL1, ARF1, ARHGAP11A, ARHGAP17, ARHGAP18, ARHGAP24, ARHGAP6, ARHGAP9, ARHGEF25, ARHGEF28, ARHGEF9, ARID1B, ARID5A, ARID5B, ARL5B, ARMCX2, ARPP19, ASB2,
ASMTL, ASPM, ASXL2, ATF5, ATF6, ATF7IP, ATP11B, ATP1B1, ATP2B4, ATP2C1, ATP8A1, ATP8B2, ATXN10, ATXN7L3B, AXIN2, AZIN1, B3GNT2, B3GNT7, B4GALT4, B4GALT5, BARD1, BAZ2A, BBX, BCHE, BCKDK,
BCL2, BCL9, BEX4, BIN1, BIRC5, BIRC6, BMF, BMP8B, BMPR1A, BNIP3, BNIP3L, BRAF, BRD3, BRIP1, BTBD2, BTG1, BTLA, BTN3A3, C1D, C20orf204, C3orf52, C8orf33, CAB39, CACNB4, CAMK1D,
CAMK4, CAMSAP3, CARHSP1, CASTOR2, CBFA2T3, CBX4, CBX7, CCDC117, CCDC50, CCNA2, CCNB1, CCNB1IP1, CCND1, CCNG1, CCNG2, CCNI2, CCNY, CD226, CD274, CD276, CD47, CD55, CDC42SE1, CDC42SE2, CDCA7L,
CDK19, CDKL5, CDKN1B, CDR2, CELSR2, CELSR3, CERS6, CERT1, CES5A, CFP, CGB2, CHLSN, CHPT1, CHRM3, CKAP4, CLIC4, CLMN, CNBP, CNIH1, CNOT12, CNOT6L, COCH, COMMD3-BMI1, COPG1, CORO1B,
CPXM1, CR1L, CRAT, CREB3L2, CRIM1, CRYZ, CS, CSNK1A1, CSNK1G3, CTBP1, CTDSP2, CTNNB1, CUX1, CXXC5, CYFIP1, CYS1, CYTH3, DAAM1, DACT1, DAPK1, DBN1, DCHS2, DCK, DCUN1D1, DDX50,
DENND11, DENND1A, DENND2D, DENND3, DEPDC1, DHRSX, DHTKD1, DIP2B, DLG1, DNAAF9, DNAJC14, DNMBP, DOCK2, DOCK6, DPYD, DPYSL2, DSCAM, DUSP16, DUSP2, DYRK1A, EBF1, EDEM3, EDNRB, EGLN1, EHBP1,
EIF1AX, EIF2AK3, EIF2D, EIF3F, ELOF1, ELOVL5, ELOVL6, EML4, ENTREP3, EOMES, EPB41, EPB41L1, EPB41L5, EPHA3, EPS15, ERAP2, ERBB2, ERBIN, ERP44, ESYT2, ETS1, ETV5, ETV6, EVC2, EVI2B,
EVI5, EXPH5, EXT2, EZR, FAM114A1, FAM117B, FAM171B, FAM234A, FAM3C, FBN1, FBXL4, FBXO41, FCER2, FCGR2B, FCRLA, FERMT2, FHIP2A, FKBP10, FMNL3, FNBP1, FNDC3A, FNDC3B, FNIP1, FOXO3, FOXO3B,
FRMD6, FRY, FURIN, FUZ, FYCO1, FZD9, GALNT2, GAS2L3, GATM, GBE1, GBP6, GDF11, GDI2, GGA1, GID4, GINM1, GLG1, GLUL, GNA12, GNG7, GNGT2, GPBP1, GPD2, GPR153, GPR157,
GPR183, GPRASP2, GPX7, GRID1, GRK5, GSE1, GSK3B, GTF2A1, GTF2I, GTF2IRD1, GTPBP1, H1-10, H1-2, H1-3, H1-4, H2AC11, H2AC14, H2AC4, H2AZ1, H2BC13, H2BC4, H2BC9, H3C7, H4C15, HBE1,
HBP1, HDGFL3, HELZ, HERPUD1, HEY1, HIP1, HIPK2, HIVEP2, HLTF, HMBOX1, HMCES, HMGB1, HMGB2, HMMR, HNRNPA0, HNRNPLL, HOMER2, HOOK2, HOOK3, HPCAL1, HS2ST1, HS6ST1, HSPA13, IDH2, IFFO2,
IFNGR2, IGSF3, IGSF8, IKZF2, IL1A, ILRUN, INHBE, INPP4A, INPP5F, INSR, IRAG2, IRF2, IRF4, ITGA4, ITGAL, ITGB5, ITPK1, ITPR1, ITPR2, ITPR3, JADE1, JAK1, JARID2, JCHAIN, JDP2,
JMJD1C, JMY, JPH4, KANK2, KCND2, KCNH8, KCNIP2, KCNK1, KCNN1, KCNQ5, KDM2B, KDM3A, KDM5B, KDM6A, KHDRBS1, KIAA1958, KIF11, KIF18B, KIF20A, KIF22, KIF2A, KIFAP3, KL, KLF13, KLF6,
KLF9, KLHDC2, KLHDC3, KLHL15, KLHL23, KLHL24, KLHL36, KLHL5, KLHL6, KLHL9, KRT18, KRT8, KRTAP17-1, LAMC1, LARGE1, LDAF1, LDLRAD4, LEPROT, LGALSL, LHFPL2, LILRB4, LIMS1, LIN7A, LITAF, LLGL1,
LMAN1, LMO3, LONP1, LPGAT1, LRCH2, LRFN1, LRIG1, LRP12, LRP3, LRP6, LRRC49, LRRC58, LRRC8B, LRRC8C, LRRTM4, LSM14A, LTBP3, LTBP4, LYN, LYPLA1, MAD2L1, MAF1, MAGED1, MAGEF1, MAGEH1,
MALRD1, MAN2A1, MANEA, MAP1B, MAP4K4, MAPK3, MARCHF6, MARCHF9, MARCKS, MAZ, MBNL1, MBNL3, MBOAT2, MCM7, MED12, MEF2C, MEIS2, MELTF, MERTK, METRN, MEX3D, MFHAS1, MGAT4B, MGLL, MICAL3,
MID1IP1, MIDEAS, MIGA1, MIS18BP1, MMAB, MOB2, MOGAT1, MSI2, MSL1, MSL2, MSL3, MSRB1, MTCL2, MUC13, MYC, MYCBP2, MYO1E, MYO3B, MYO9A, MYRF, MZB1, MZT2B, NAB1, NACC2, NAPRT,
NAT14, NATD1, NBAS, NBEA, NCALD, NCAPD2, NCF2, NDST1, NEBL, NEK2, NEK6, NEK7, NEXMIF, NF1, NF2, NFATC1, NFIX, NFKBIE, NHERF1, NIBAN2, NIPBL, NLRP4, NMD3, NOL4, NR1D2,
NR2F6, NRROS, NRSN2, NSG1, NT5C, NT5DC1, NTN1, NUCKS1, NUP210, NUSAP1, OGFRL1, OR2V1, ORMDL3, OS9, OSBPL8, OSBPL9, OXR1, P2RY10, P2RY8, P4HA1, PADI2, PAIP2B, PALM2AKAP2, PAPOLG, PAQR8,
PARD3, PARVB, PATZ1, PBX3, PBXIP1, PCBP4, PCDH18, PCDHA4, PCGF5, PCIF1, PCYOX1, PDGFRB, PDK3, PDPK1, PDZD8, PEAK1, PELI1, PELI2, PEX5, PFKFB4, PFKL, PFN2, PGGHG, PGK1, PHACTR1,
PHC3, PHF13, PHF2, PIAS1, PIEZO2, PIGR, PIGU, PIK3AP1, PIK3C2A, PIK3CA, PIK3R6, PIM2, PIP4K2A, PITPNC1, PITPNM1, PKN2, PKN3, PLCB1, PLCL1, PLK1, PLOD2, PLS3, PLXNA1, PM20D1, PMEPA1,
PMPCB, POC1B, POLK, POU2F1, PPFIBP2, PPIB, PPM1A, PPM1H, PPP2R5C, PPP2R5E, PPTC7, PRDX2, PREX1, PRKAR1B, PRKCA, PRKCB, PRKCSH, PRKG1, PRPF38B, PRR11, PRR12, PRRX1, PRXL2A, PSIP1, PTAFR,
PTGES3, PTK7, PTMA, PTPRC, PTPRF, PTPRJ, PTPRS, PUM2, PYCR1, QSER1, RAB34, RAB36, RAB7A, RABEP1, RABEP2, RACGAP1, RAD21, RAD23B, RALB, RAP1A, RAPGEF2, RASA3, RASA4B, RASSF6, RBMX,
REPIN1, RERE, RFX3, RGPD8, RGS3, RHOA, RHOBTB3, RHOH, RHOQ, RICTOR, RIMKLA, RIMKLB, RIPOR2, RMND5A, RNASE12, RNF103, RNF144A, RNF145, RNF157, RNF169, RNF19A, RNF4, RNF43, RNF7, RNPEPL1,
ROBO2, RORA, RPS18, RPS21, RPS6KA5, RRBP1, RSBN1, RSL24D1, RSRC1, RTL6, RUMY3, RXRB, RYK, SALL2, SAMSN1, SCAPER, SCD, SCRN2, SDC1, SEC14L1, SEC23A, SECISBP2L, SELENON, SELENOT, SEMA3F,
SEMA4B, SEMA6D, SENP5, SEPHS2, SERINC2, SERP1, SERTAD2, SET, SETD2, SGSH, SH3GLB1, SH3RF1, SHC1, SHROOM3, SIK2, SIMC1, SINHCAF, SIPA1L1, SIX4, SKAP1, SKIL, SLAMF1, SLC16A1, SLC16A3, SLC23A1,
SLC24A1, SLC25A36, SLC37A1, SLC44A1, SLC44A2, SLC4A7, SLC7A7, SLCO5A1, SLITRK5, SMAD4, SMARCC2, SMC1A, SMC4, SMDT1, SMIM29, SMURF2, SNN, SNRPN, SNX10, SNX25, SNX29, SNX33, SNX4, SORT1, SOS2,
SOX4, SP4, SPATA20, SPEF2, SPINT2, SPIRE1, SPOPL, SPTBN1, SPTBN2, SRI, SRPK2, SSBP2, SSH2, SSR3, SSTR3, ST3GAL5, ST6GALNAC4, ST6GALNAC6, STAG2, STAT5B, STEAP2, STIM1, STK24, STK32C, STN1,
STRADB, STT3B, SUN2, SYDE1, SYNE2, SYNPO, TAF4B, TBC1D1, TBC1D16, TBC1D4, TCAF2, TCEA1, TCF19, TCF7L1, TCF7L2, TDO2, TESK1, TET3, TFDP2, TFRC, TGFB1I1, THRA, THY1, TIE1, TIFA,
TIPARP, TLE3, TLK1, TLR6, TMCC1, TMCC3, TMED10, TMED7, TMEM119, TMEM120A, TMEM123, TMEM140, TMEM176A, TMEM176B, TMF1, TMOD1, TMSB15C, TMX4, TNFRSF13C, TNFRSF17, TNFSF12, TNIK, TNRC6C, TOMM20, TOMM7,
TOP2A, TOP2B, TOR4A, TP53I13, TP63, TPD52, TPM4, TRAK1, TRIM4, TRIO, TRIQK, TSC22D2, TSC22D3, TSPAN12, TSPAN14, TTK, TUT4, TWSG1, TXNDC11, TXNDC12, TXNDC5, TXNIP, UBE2D2, UBE2E1, UBE2H,
UBE2J1, UBE2R2, UBR5, UBXN7, UGCG, ULK1, UNC13D, USP3, USP30, USP34, USP7, UTS2R, VASH2, VDAC2, VGLL4, VWA8, WASF2, WDTC1, WNT11, WNT5B, WWTR1, XBP1, XPO6, XRN1, YPEL2,
YPEL5, YY1, ZBED6, ZBTB38, ZBTB44, ZCCHC7, ZDHHC14, ZDHHC4, ZEB2, ZFAT, ZFP36L1, ZFX, ZHX1, ZMAT3, ZNF146, ZNF148, ZNF160, ZNF217, ZNF275, ZNF292, ZNF318, ZNF322, ZNF33B, ZNF395, ZNF532,
ZNF629, ZNF639, ZNF652, ZNF697, ZNF710, ZNF736, ZNRF1, ZRANB1, ZXDB
